# BATF KO MOUSE GSE54215 CREEDSID GENE 1523

Organism: Mus musculus
Source: Enrichr library TF Perturbations Followed by Expression
Set type: genes differentially expressed after knockdown, knockout, mutation or overexpression of the named gene
Resource: http://www.ncbi.nlm.nih.gov/geo/

Up-regulated or higher (248):
Rpsa, Hnrnpa0, Sf3b5, Arsb, Ptges3, Cd48, Atp5pf, Vcpkmt, Nhp2, Psma6, Prnp, Atp2b1, Tkt, P2ry14, Chchd10, Snrpd2, Rbm8a, Gar1, Fkbp2, Hspa5, Rras2, Atp5f1d, Elob, Prpf19, Gzmb,
Uqcr11, F2r, Rasa3, Rps15, Gmnn, Rpa1, Calhm6, Eif3i, Hmgn1, Sec61g, Cycs, Pim1, Grhpr, Srp19, Cox6b1, Ptpn18, Emc10, Pet100, Galk1, Cndp2, Acp1, Ctss, Il18r1, Pomp, Psme1,
Uqcc5, Nop10, Rbmxl1, Snrpg, Tuba4a, Tgm2, Ccnd2, Cox4i1, Drc1, Ndufb7, Dkc1, H2az1, H3f3b, Ltb, Ranbp1, Ndufb3, Snrpe, Srsf9, Crip1, Lsm4, Rps14, Glrx5, Vasp, Ndufv2, Fbl,
Mybbp1a, Psmb10, S100a13, Psmg1, Cd47, Kbtbd11, Id2, Prelid2, Cox7a2, Sem1, Rps26, Ndufa13, Rpl36al, Rpl36a, Mdh2, Slc2a1, Ppdpf, Nherf1, Ndufv3, Capg, Hint1, Kcnk6, Ifi35, Nop56, Cct6a, Lilrb4a,
Mcts1, Xbp1, Cd52, Fen1, Rpl36, Myl12a, Sap30, Ifngr1, Snhg6, Tuba1b, Psme2, Pcbp1, Atp5mc3, Psmb2, Nop58, Crlf2, Mrpl40, Timm23, Mrpl23, Cyba, Lgals3, Reep5, Saraf, Tomm5, Snrpb,
Bax, Rpl13a, Bnip3, Ndufa12, Cnp, Psmb5, Polr1d, Capn2, Mrps16, Tuba1a, Ndufb9, Emilin2, Lpar6, Larp1, Isg20, Thy1, Rpl38, Park7, Snrpd1, Phb1, Psma4, Oaz1, Mrps34, Nme1, Syce2,
Cdt1, Ifi27, Pam16, Ubald2, Magoh, Erh, Gpr171, Ppib, Myl6, Pcna, Sfxn1, Aurkaip1, Chchd2, U2af1, Gstp1, Tfrc, Ndufc1, Nkg7, Atp5mf, Psma2, Ndufa7, Psmb6, Txk, Psma5, Polr2k,
Ndufa3, Efhd2, Bcl2, Ndufb11, Bcap31, Romo1, Nutf2, Prr13, Timm13, Ifitm1, Cox5b, Gadd45g, Eif3g, Cd3d, Hsd11b1, Hcst, Hsp90ab1, Ahcy, Atp5f1e, Snx17, Eef1e1, Ppia, Serpinb9, Dbi, Ndufa8,
Rpia, Klf2, Casp8, Rplp1, Plac8, Cish, Eomes, Rpl19, Arl5a, Emg1, Bud31, Eif5a, Ndufb6, Rpn1, Utp3, Lat, C1qbp, Dek, Snu13, Nfkb1, GVINP1, Tmem256, Sgk1, H2ax, Hprt1,
Slc30a4, Ndufa9, Cd2, Gbp7, Lgals1, Tnfrsf18, Sdhb, Dad1, Psmb8, Coxfa4, Cox6a1, Arpc1b, Nsun2, Septin9, Odc1, Rexo2, Lta, Eif3c, Myl10, Vim, Klk8, Cdk6

Down-regulated or lower (258):
Abracl, Actr3, Adcy7, Adgre5, Akr1a1, Aldoa, Anp32b, Anxa5, Arf6, Arhgap11a, Arhgdib, Arl6ip1, Atf1, B2m, Basp1, Batf, Birc5, Bnip3l, Bsg, Btg1, C1qtnf12, Calm2, Canx, Capns1, Capza1,
Cbx4, Ccng1, Ccng2, Ccni, Ccnl1, Ccnl2, Ccr7, Cd28, Cd3g, Cd53, Cd7, Cd81, Cd8a, Cd8b1, Cdc42, Cdkn2d, Cenpa, Churc1, Clk1, Coro2a, Cox5a, Csde1, Cst7, Ctcf, Ctla4,
Ctsw, Cxcr6, Cyb5a, Cytip, Dapl1, Dazap2, Ddit4, Ddx5, Dgka, Eef1g, Eef2, Eif1, Eif3e, Eif3f, Eif4a2, Eif4b, Eif4e3, Emb, Epsti1, Ero1a, Ezh2, Fam107b, Fbxl5, Fgfr1op2, Fth1,
Fxyd5, Fyb1, Gabarap, Gapdh, Gas5, Gdi2, Gfi1, Gimap1, Gimap6, Glrx, Gltp, Glud1, Gm2a, Gmfg, Gna13, Gng10, Gnptab, Gpld1, Gpr68, Grk2, Gsn, Gyg1, H2az2, H2bc13, H3c2,
H3f3a, H4c3, Hadh, Hdac7, Hnrnpa1, Hnrnpa3, Hnrnpc, Hnrnph1, Hnrnph2, Hnrnph3, Hpcal1, Hspa8, Dap, Icos, Ifi209, Ikzf2, Il2rg, Il7r, Impa2, Itgb2, Itm2a, Itm2c, Kdm3a, Klrd1, Klrk1,
Kpna2, Lancl1, Lbr, Lpxn, Lsp1, Mad2l1, Matk, Matr3, Mctp2, Mgst2, Mppe1, Msh6, Psap, Naca, Nap1l1, Ncf1, Ndrg1, Nme2, Npc2, Npm1, Id3, Osbpl8, Ostf1, P2ry10, Pabpc1,
Paics, Paip2, Pcbp2, Pde3b, Pgam1, Pgk1, Pigq, Pik3ip1, Pink1, Pkm, Plekha2, Plp2, Pnrc1, Ppp1ca, Ppp2r1a, Pptc7, Prelid1, Prkch, Ptma, Ptp4a2, Ptpn22, Ptpn6, Pttg1, Pygl, Rab10,
Rad21, Rap1a, Rap1b, Rcn3, Rgs10, Rhoa, Rnf125, Rpl10, Rpl10a, Rpl17, Rpl18a, Rpl22l1, Rpl27, Rpl28, Rpl3, Rpl32, Rpl35, Rpl35a, Rpl4, Rpl7, Rpl8, Rpl9, Rplp0, Rps15a, Rps2,
Rps20, Rps24, Rps27a, Rps29, Rps7, Rps9, Rsrp1, S100a11, S100a6, Sash3, Sat1, Satb1, Sdf4, Selenbp1, Selenop, Sema4f, Septin7, Serinc3, Serpine2, Sf3b1, Sh3kbp1, Slc2a3, Smc4, Snx5, Sp3,
Spint2, Srgn, Srp72, Srsf5, Ssr3, Stag2, Stat4, Stk17b, Stmn1, Tbc1d10c, Tbx21, Tceal9, Tcf7, Tecr, Tg, Tmsb4x, Tnfrsf4, Tpi1, Tpm4, TRA, Tsc22d3, Tspan13, Tspoap1, Txnip, Ube2c,
Ube2d3, Ugdh, Vbp1, Vdac1, Wdr26, Wipf1, Ywhaz, Zfp36l1

Study: GSE54215
